# TCF7

Organism: Homo sapiens
Source: Harmonizome dataset CM4AI KOLF21J CRISPRi Gene Perturbation Atlas
Set type: gene perturbation
Association: gene-gene perturbation associations by differential expression of gene A following perturbation of gene B
Measurement: gene expression by RNA-seq

transcription factor 7 (T-cell specific, HMG-box). The protein encoded by this gene is a transcriptional activator that plays an important role in lymphocyte differentiation. This gene is expressed predominantly in T-cells. The encoded protein can bind an enhancer element and activate the CD3E gene, and it also may repress the CTNNB1 and TCF7L2 genes through a feedback mechanism. Several transcript variants encoding different isoforms have been found for this gene. [provided by RefSeq, Oct 2011] (NCBI Entrez Gene Database, 6932)

Increased expression (243):
FGD2, PLIN1, KCNF1, UBE2U, TBX10, RGCC, LY6H, TSPAN8, PAPOLB, DIRAS2, GJD3, CYP3A43, SLC5A8, IGFL4, HRH4, SCGN, SYCP2, RGSL1, TFEC, TMPRSS15, LRTM3, TMEM176A, TMEM275, DIPK1C, SHE,
SPEGNB, H2BK1, TDO2, ANKRD53, SERPIND1, MUC22, ANKK1, GJB5, DDN, HCRTR1, CASP5, FOXA2, PCDHB1, CELA3B, NAA11, HBZ, PPBP, SPINK4, TMEM121, S100P, UGT1A8, F9, OTUD6A, DIRAS3, STRA8,
ARHGAP36, TRPV5, NCKAP1L, C11orf87, TLX3, SLC30A4, LRG1, FAM90A1, OR14A2, GJB4, ADTRP, C3orf22, RPE65, C1orf141, ADAD2, WDR87, PDE1B, FYB1, H1-6, ALDOB, OTOS, GBP1, GPX5, STX11, SRGN,
SLC2A2, DERPC, CBLIF, CIMIP4, PRR20G, LINC02893, ADAMTSL4-AS2, C17orf114, LOC124903372, DNAAF6, GARIN1A, SPDYE9, NEURL3, F5, TUBA3D, RAB44, FPR2, ACR, RNF151, PDILT, SRPX2, FOLR1, CSRP3, TRIM67, OR8D4,
GATA2, RNF183, MOV10L1, LGSN, SHC4, PABPC1L2A, PLD4, MYOT, MYH13, PROKR2, MT1A, LRCOL1, PALMD, RSAD2, INSM1, DNAH10, AQP2, NANOGNB, LRRIQ3, CALHM3, PHOSPHO1, GBA3, NUTM2A, TBC1D28, KIF4B,
ZMYND10, MAGEB17, PHOX2A, PLEKHS1, OR8H1, PLA2G4E, APOC4, CYS1, GSTA1, RETN, SLC38A8, PSG2, CSF1R, EFCC1, RASA4, SERPINB7, PPP1R27, SIGLEC11, RBM24, NUPR1, VWA3B, GRIN3A, FBXO47, ILDR2, UTS2R,
ANTXRL, CALR3, ITGB3, RIIAD1, ISLR2, PPP1R3A, SLC38A11, BANF2, HIC1, ANGPTL3, STEAP4, SPAG8, OR51I2, OR4M2, GALP, OR6J1, TLDC2, PCDHGA12, XCR1, TGM7, CD8A, ACOT12, LRRC74B, PRAP1, PIK3R6,
MPO, KCNH4, ALLC, SP9, HHIPL2, SLC4A4, DRD4, MEIKIN, LRFN4, BSN, HACD3, CC2D1B, CARMIL2, TULP3, FIBP, DCPH1, ATCAY, PAIP1, SLC20A1, NAPEPLD, CALM2, RASGRP2, CNGB1, GPRC5D, CSP2,
TMEM143, IFT25, SPX, SEPHS2, ADAM8, POP5, TUBA1A, RAD1, FOXRED2, PRR13, PITHD1, B4GALT3, DDX31, DVL1, STAT1, CZIB, MTCH1, IFT52, NBPF1, LYPLAL1, VIM, DERL1, UBE2V1, RPS28, RAB31,
LRGUK, ZNF750, RAPGEF3, ATP13A4, LEF1, ZEB2, NDUFAF6, TSR2, ACSL4, TRIM65, BEND4, SYNE1, FTSJ3, CLEC16A, APP, NTNG1, ANO1, KRTCAP3

Decreased expression (102):
- DACT2 (dishevelled binding antagonist of beta catenin 2)
- IQSEC3 (IQ motif and Sec7 domain ArfGEF 3)
- MYOCOS (myocilin opposite strand)
- CA2 (carbonic anhydrase 2)
- TMPRSS4 (transmembrane serine protease 4)
- LRRC66 (leucine rich repeat containing 66)
- MPP4 (MAGUK p55 scaffold protein 4)
- C16orf54 (chromosome 16 open reading frame 54)
- DEFB131B (defensin beta 131B)
- TOMM20L (translocase of outer mitochondrial membrane 20 like)
- CLNK (cytokine dependent hematopoietic cell linker)
- LRRC38 (leucine rich repeat containing 38)
- SLC8A3 (solute carrier family 8 member A3)
- CRIP1 (cysteine rich protein 1)
- GLRA3 (glycine receptor alpha 3)
- GC (GC vitamin D binding protein)
- ASIC4 (acid sensing ion channel subunit family member 4)
- ZAR1L (zygote arrest 1 like)
- NPNT (nephronectin)
- LDHAL6A (lactate dehydrogenase A like 6A)
- IZUMO3 (IZUMO family member 3)
- GDNF (glial cell derived neurotrophic factor)
- SPI1 (Spi-1 proto-oncogene)
- FADS6 (fatty acid desaturase 6)
- KCNS1 (potassium voltage-gated channel modifier subfamily S member 1)
- FRAT1 (FRAT regulator of Wnt signaling pathway 1)
- TMPPE (transmembrane protein with metallophosphoesterase domain)
- PRTN3 (proteinase 3)
- GOLGA6C (golgin A6 family member C)
- GRIN3B (glutamate ionotropic receptor NMDA type subunit 3B)
- ADAM12 (ADAM metallopeptidase domain 12)
- ADAP1 (ArfGAP with dual PH domains 1)
- CTXN2 (cortexin 2)
- CCNA1 (cyclin A1)
- SNUPN (snurportin 1)
- ARL3 (ARF like GTPase 3)
- ZMYM2 (zinc finger MYM-type containing 2)
- SYCP3 (synaptonemal complex protein 3)
- RAB3A (RAB3A, member RAS oncogene family)
- PCDHA12 (protocadherin alpha 12)
- ZNF266 (zinc finger protein 266)
- TENT4B (terminal nucleotidyltransferase 4B)
- PIP4P1 (phosphatidylinositol-4,5-bisphosphate 4-phosphatase 1)
- ENPP3 (ectonucleotide pyrophosphatase/phosphodiesterase 3)
- C7orf78 (chromosome 7 open reading frame 78)
- EBF2 (EBF transcription factor 2)
- DIO1 (iodothyronine deiodinase 1)
- AFAP1L1 (actin filament associated protein 1 like 1)
- NTSR1 (neurotensin receptor 1)
- ZFC3H1 (zinc finger C3H1-type containing)
- SHCBP1 (SHC binding and spindle associated 1)
- TSC2 (TSC complex subunit 2)
- UHMK1 (U2AF homology motif kinase 1)
- ATP5F1E (ATP synthase F1 subunit epsilon)
- NPRL3 (NPR3 like, GATOR1 complex subunit)
- SEC16A (SEC16 homolog A, endoplasmic reticulum export factor)
- TPP1 (tripeptidyl peptidase 1)
- HMBS (hydroxymethylbilane synthase)
- MFHAS1 (multifunctional ROCO family signaling regulator 1)
- RBM42 (RNA binding motif protein 42)
- PROCR (protein C receptor)
- WIZ (WIZ zinc finger)
- ZBTB17 (zinc finger and BTB domain containing 17)
- DNAJC5G (DnaJ heat shock protein family (Hsp40) member C5 gamma)
- IL1RAPL1 (interleukin 1 receptor accessory protein like 1)
- MARCHF10 (membrane associated ring-CH-type finger 10)
- CD48 (CD48 molecule)
- ADAMTS7 (ADAM metallopeptidase with thrombospondin type 1 motif 7)
- KISS1R (KISS1 receptor)
- IRX3 (iroquois homeobox 3)
- SREBF1 (sterol regulatory element binding transcription factor 1)
- ZNF141 (zinc finger protein 141)
- PXDC1 (PX domain containing 1)
- EPN3 (epsin 3)
- HSD17B11 (hydroxysteroid 17-beta dehydrogenase 11)
- BCL2L10 (BCL2 like 10)
- HTR3E (5-hydroxytryptamine receptor 3E)
- ARG1 (arginase 1)
- SLC24A5 (solute carrier family 24 member 5)
- PADI4 (peptidyl arginine deiminase 4)
- RAMACL (RNA guanine-7 methyltransferase activating subunit like)
- GPHA2 (glycoprotein hormone subunit alpha 2)
- LENG9 (leukocyte receptor cluster member 9)
- DTD1 (D-aminoacyl-tRNA deacylase 1)
- MGAT5 (alpha-1,6-mannosylglycoprotein 6-beta-N-acetylglucosaminyltransferase)
- SLFN5 (schlafen family member 5)
- RRM2 (ribonucleotide reductase regulatory subunit M2)
- PIK3AP1 (phosphoinositide-3-kinase adaptor protein 1)
- PNMA2 (PNMA family member 2)
- KCNC4 (potassium voltage-gated channel subfamily C member 4)
- DOHH (deoxyhypusine hydroxylase)
- EPN1 (epsin 1)
- SP3 (Sp3 transcription factor)
- PID1 (phosphotyrosine interaction domain containing 1)
- NEMP1 (nuclear envelope integral membrane protein 1)
- H1-5 (H1.5 linker histone, cluster member)
- CEP170 (centrosomal protein 170)
- HTR1D (5-hydroxytryptamine receptor 1D)
- KIF24 (kinesin family member 24)
- TATDN2 (TatD DNase domain containing 2)
- AMZ2 (archaelysin family metallopeptidase 2)
- FRS2 (fibroblast growth factor receptor substrate 2)
